Organism: Homo sapiens
Source: Harmonizome dataset Tahoe Therapeutics Tahoe 100M Perturbation Atlas
Set type: drug perturbation
Association: gene-drug perturbation associations by differential expression of gene following drug perturbation
Measurement: gene expression by RNA-seq

Increased expression (100):
- AKAP12 (A-kinase anchoring protein 12)
- ERRFI1 (ERBB receptor feedback inhibitor 1)
- GRAMD1B (GRAM domain containing 1B)
- TPM3 (tropomyosin 3)
- CTTN (cortactin)
- RAD51B (RAD51 paralog B)
- TRIO (trio Rho guanine nucleotide exchange factor)
- EEF1A1 (eukaryotic translation elongation factor 1 alpha 1)
- STAT1 (signal transducer and activator of transcription 1)
- ADAR (adenosine deaminase RNA specific)
- CSDE1 (cold shock domain containing E1)
- ZFR (zinc finger RNA binding protein)
- SINHCAF (SIN3-HDAC complex associated factor)
- ANKRD36 (ankyrin repeat domain 36)
- RPL6 (ribosomal protein L6)
- BRWD3 (bromodomain and WD repeat domain containing 3)
- PTMA (prothymosin alpha)
- BBX (BBX high mobility group box domain containing)
- BNIP3L (BCL2 interacting protein 3 like)
- OGA (O-GlcNAcase)
- IGF2BP3 (insulin like growth factor 2 mRNA binding protein 3)
- PUM2 (pumilio RNA binding family member 2)
- THSD4 (thrombospondin type 1 domain containing 4)
- XPO1 (exportin 1)
- DENND5B (DENN domain containing 5B)
- BIRC2 (baculoviral IAP repeat containing 2)
- PTPRF (protein tyrosine phosphatase receptor type F)
- EXOC4 (exocyst complex component 4)
- DDX17 (DEAD-box helicase 17)
- ARID2 (AT-rich interaction domain 2)
- CSNK1A1 (casein kinase 1 alpha 1)
- KDM2A (lysine demethylase 2A)
- KDM3A (lysine demethylase 3A)
- SMAD3 (SMAD family member 3)
- MARCHF4 (membrane associated ring-CH-type finger 4)
- NCKAP1 (NCK associated protein 1)
- EIF4B (eukaryotic translation initiation factor 4B)
- MED13L (mediator complex subunit 13L)
- KRT18 (keratin 18)
- STAT3 (signal transducer and activator of transcription 3)
- AP2B1 (adaptor related protein complex 2 subunit beta 1)
- ETNK1 (ethanolamine kinase 1)
- MACF1 (microtubule actin crosslinking factor 1)
- FAM13A (family with sequence similarity 13 member A)
- PHIP (PHIP subunit of CUL4-Ring ligase complex)
- AK4 (adenylate kinase 4)
- PHF20 (PHD finger protein 20)
- ANO6 (anoctamin 6)
- EIF3A (eukaryotic translation initiation factor 3 subunit A)
- ACTR2 (actin related protein 2)
- RPRD2 (regulation of nuclear pre-mRNA domain containing 2)
- PPM1L (protein phosphatase, Mg2+/Mn2+ dependent 1L)
- PPP6R3 (protein phosphatase 6 regulatory subunit 3)
- SRGAP1 (SLIT-ROBO Rho GTPase activating protein 1)
- ARFGEF2 (ARF guanine nucleotide exchange factor 2)
- DARS1 (aspartyl-tRNA synthetase 1)
- H1-4 (H1.4 linker histone, cluster member)
- MMP12 (matrix metallopeptidase 12)
- ZNF462 (zinc finger protein 462)
- TMEM165 (transmembrane protein 165)
- PTGES3 (prostaglandin E synthase 3)
- ATP11A (ATPase phospholipid transporting 11A)
- OGT (O-linked N-acetylglucosamine (GlcNAc) transferase)
- PRPF8 (pre-mRNA processing factor 8)
- NUDT3 (nudix hydrolase 3)
- SIPA1L1 (signal induced proliferation associated 1 like 1)
- RFX7 (regulatory factor X7)
- NPM1 (nucleophosmin 1)
- NBPF15 (NBPF member 15)
- PREPL (prolyl endopeptidase like)
- COPA (coat protein complex I subunit alpha)
- KHDC4 (KH domain containing 4, pre-mRNA splicing factor)
- SRPK1 (SRSF protein kinase 1)
- TRPC4AP (transient receptor potential cation channel subfamily C member 4 associated protein)
- MXI1 (MAX interactor 1, dimerization protein)
- NEK7 (NIMA related kinase 7)
- GIGYF2 (GRB10 interacting GYF protein 2)
- BCAS3 (BCAS3 microtubule associated cell migration factor)
- NR6A1 (nuclear receptor subfamily 6 group A member 1)
- MKI67 (marker of proliferation Ki-67)
- STK4 (serine/threonine kinase 4)
- CMSS1 (cms1 ribosomal small subunit homolog)
- FUT8 (fucosyltransferase 8)
- ZNF292 (zinc finger protein 292)
- BNIP3 (BCL2 interacting protein 3)
- TAF15 (TATA-box binding protein associated factor 15)
- TOP2B (DNA topoisomerase II beta)
- AP3B1 (adaptor related protein complex 3 subunit beta 1)
- SEPTIN10 (septin 10)
- LARS1 (leucyl-tRNA synthetase 1)
- PPP2R2A (protein phosphatase 2 regulatory subunit Balpha)
- ANKIB1 (ankyrin repeat and IBR domain containing 1)
- IMMP2L (inner mitochondrial membrane peptidase subunit 2)
- PAICS (phosphoribosylaminoimidazole carboxylase and phosphoribosylaminoimidazolesuccinocarboxamide synthase)
- HELZ (helicase with zinc finger)
- AHNAK (AHNAK nucleoprotein)
- RPL3 (ribosomal protein L3)
- BRWD1 (bromodomain and WD repeat domain containing 1)
- ZMYM2 (zinc finger MYM-type containing 2)
- MDM2 (MDM2 proto-oncogene)

Decreased expression (100):
TMSB10 GAPDH EGR1 TFPI2 HSP90AB1 RPL35A RPLP1 YBX3 HSP90AA1 ITPR2 RPL23 YBX1 HSPA5 RPL12 HNRNPA2B1 RPL38 FTL MT2A RPL5 MORF4L2 RPS19 RPL31 RPL34 ATP1B3 PFN1
RPS6 LOC112694756 MYL12B S100A11 RPLP2 HSP90B1 RIMS2 ATP5F1E RPL26 PKM HLA-B SEPTIN7 NACA CCT6A ERO1A PRH1 RPS4X TPI1 BRD2 PHLDA1 RPS27 RPS21 OSMR RPS29 RAB7A
RPL35 DNAJA1 RPL36 RPL19 RPL9 HSPD1 HMGB1 HMGA1 APLP2 RPS20 VDAC1 PCBP2 PABPC1 LAMTOR5 RPL32 RPS10 POLR2A RPS15 TXNRD1 EIF4G2 INTS6 LOC102724023 TPM2 YWHAB LDHB
SRSF3 SMC4 RPL28 RPL8 RPL17-C18orf32 TAX1BP1 MATR3 RPS14 TPT1 COX7A2 RPL30 RPL27 RPS3 PPDPF SEC61G PRRC2C SCD PTMS RPS23 PDLIM5 WNT2B RPS8 RPL27A EEF1G AEBP2

Set: Fostamatinib (disodium hexahydrate)_NCI-H23
Fostamatinib (disodium hexahydrate) perturbation in NCI-H23 cell line (Tahoe Therapeutics)
